# Perturb_9007_KD_ETV6_SRP273428

Organism: Homo sapiens
Source: Harmonizome dataset PerturbAtlas Signatures of Differentially Expressed Genes for Gene Perturbations
Set type: gene perturbation
Association: gene-gene perturbation associations by differential expression of gene A following perturbation of gene B
Measurement: gene expression by RNA-seq

KD perturbation targeting ETV6 in human malignant glioblastoma multiforme tissue (Study accession: SRP273428) (PerturbAtlas)

Increased expression (100):
PLLP, H4C9, TRIM14, KCP, PAX8, C11orf68, RABGEF1, HIF1AN, IK, BCAN, KCNIP1, MARS1, FAS, GDF9, SH3D19, C15orf40, KCTD2, DLEC1, ASB6, DDTL, CCDC85B, HMGXB3, ZNF593OS, NCAPD2, GDPGP1,
U2AF2, SYVN1, TSPAN31, DLD, PMEL, TATDN1, MXD3, ZNF232, KLC3, CCDC107, CIRBP, RPS28, DCAF6, CFLAR, ZNF627, RER1, MYL5, ENOSF1, MPI, NPRL3, GLMP, SNX22, CCDC159, RSPH9, MTX1,
CCDC106, TCHP, JSRP1, PPP2R5D, MRNIP, WDR55, SERINC4, LRTOMT, TMEM79, SPATA1, FAM161B, PDAP1, PPM1F, MAK, ZFP36L1, RHBDL2, NR2C2AP, GFAP, CARM1, TMEM8B, TAF10, NUP153, PHKG2, CENPP, NR1I3,
GOLGA4, FTSJ3, RETREG3, SLC9A3, DCAF1, PITPNA, ZFHX3, HAS3, CFAP157, MYG1, L3MBTL2, PHC1, PTCD1, SLC15A3, CLK3, SLC25A35, CCAR2, ATP1B1, DNAJC24, PHAF1, ITGAE, MSMP, UNC45A, SMPD3, ENTPD5

Decreased expression (82):
SLC19A1, LTO1, C12orf60, FADS1, SLC25A26, LCTL, LGALS8, TUBA1C, SLC46A1, MSH6, POLR2B, IKBKG, MAP3K4, NUP88, PCED1B, BACE1, LOC338667, IAH1, SLC5A10, UTP23, ERAP1, RBBP4, UQCC5, DDB2, AJM1,
PLD4, RABL6, NOC2L, CDHR5, ARHGEF39, KRT17, TRIM59, NUDT6, PSMG4, PSMB7, OTUD4, BEST1, PGF, VPS4A, POLRMT, CERT1, PCCB, ANKRD23, COX11, STK24, CCNH, SNRK, SLC9A6, AIMP1, ASTE1,
CD37, CBR4, HDLBP, MYH11, UBE2A, PCDH17, PKMYT1, LOC122455342, SGCE, PRICKLE3, SLC4A4, DNAH10, PYROXD1, APOM, TSPAN4, AP4S1, RFFL, DNASE1L2, IFT80, STRADB, MPHOSPH8, UQCC6, C22orf23, NPC1, SLC9A5,
FARP1, GPSM2, MTMR2, PTRH2, LONP2, CDAN1, SPCS1
